Set: BRD-K40255344_EI-215_SKB_24.0_h_10.0_um
Species: Homo sapiens
Database: Harmonizome dataset LINCS L1000 CMAP Signatures of Differentially Expressed Genes for Small Molecules
Set type: small molecule perturbation
Association: gene-small molecule associations by differential expression of gene following small molecule perturbation
Measurement: gene expression by L1000 assay

Increased expression (158):
DDIT4, HSPA13, YARS1, MAFB, MAP1LC3B, SLC1A3, SEC24A, SEC24D, DNAJB9, NAMPT, PHGDH, TARS1, NIBAN1, MCUR1, LCP1, EIF1AY, BAD, SLC1A4, UPF3B, IL6, PSMB8, BUD31, GOT1, MED8, CD55,
TNFRSF10B, CLEC7A, DPYD, TXN, TSC22D3, TMEM243, HMOX1, MMP12, GCLM, USO1, TRIM29, GADD45A, IL1RN, TREM1, RRAGD, PIGA, RECQL, WARS1, ENO2, 1060P11.3, TP53BP2, HSP90B1, PYCR1, CLDN3, PLEKHA5,
XPOT, TMEM41B, PRPS2, CXCL3, NANS, IFT20, TSPAN8, SCML1, CCL18, KDELR3, MKNK2, TXNRD1, EIF2S2, CYP1B1, RIOK3, CDK2AP2, IRS2, PITX1, ALOX5, MTHFD2, KDM5D, GOLT1B, SERP1, NUPR1, ATF4,
ARF1, CARS1, BLVRB, DIABLO, HMGCS1, PSIP1, VEGFA, RNMT, SH3TC1, ACBD3, NRBF2, MUC5B, TCEA1, SLC3A2, ARF4, UQCRH, ICAM1, DDX3Y, UFM1, IFRD1, INSIG1, ARMCX3, SPINK1, RPS4Y1, NARS1,
TWIST1, DNAJB2, RAB11FIP1, CTH, WIPI1, DDIT3, CBLB, SMCO4, CXCL2, FKBP11, FTH1, RB1, GSR, LYPD1, TRIM16, SLC7A11, BHLHE41, NUCB2, LAMTOR3, ZFAND5, DMBT1, CANX, HERPUD1, PDXK, RFC2,
RALA, TBL2, CEBPG, STT3A, SHMT2, PTS, SLC7A1, GFPT1, UPP1, FABP7, CTSL, MAFF, LY75, TMED2, NLGN4X, NR1D2, ITPR2, MSMO1, EIF4EBP1, DDX10, RBM47, ABHD4, CBS, KRT7, PTX3,
ATF3, EPHX1, RAB5A, MMP1, TMPRSS3, MYBPC1, NPC1, RCBTB2

Decreased expression (110):
CEACAM6, NME4, ERBB3, XIST, SH3BGRL3, TRAM2, CXCL12, TFF1, ATP2B4, LUM, CLC, MLLT11, PTGER4, MGLL, IGHM, NYNRIN, TGFBR2, S100A4, LOXL1, LAMB1, PON2, NR2F2, CCR2, MEF2C, NETO2,
SMTN, ITGA6, TTC39A, CPB1, PALLD, CHRDL1, PRSS23, FGFR3, PLAGL1, FCER1A, DAG1, MT1E, CEACAM5, CRIM1, PDE2A, ITPRID2, VCL, POLR2L, RHOB, WSCD1, PDGFRA, TGFBR3, HOXB2, EFEMP1, KLK5,
MAN1C1, VCAN, FAM171A1, GSN, EPB41L2, ARHGAP29, CALD1, COL18A1, AMOTL2, PLAU, AZGP1, ITGB5, TMEM109, THBS1, IGFBP3, MAP7, FILIP1L, VTCN1, COL4A5, CENPF, TPM1, CCND1, TCF4, NPY1R, BCL11A,
NPR3, TSPAN13, PBX1, AQP1, DCN, NFASC, RGS2, ERBB2, CNN3, SFRP1, CLIC4, COL4A6, APOD, WWTR1, F2R, RRM2, ENG, SLC3A1, IFITM2, AOX1, CXCL14, ADH1B, ANKRD10, LDOC1, CAV1,
CHRNA1, TNC, SPRY4, TIMP3, TARP, KRT6B, BCHE, BLNK, GRIA2, STMN1
